Gene list: Striatum RNA M19 Module (Lightyellow) PMID26900923
Species: Mus musculus
Database: Enrichr library HDSigDB Mouse 2021
Study: PMID:26900923
Set type: gene signatures collected for Huntington's disease research
Resource: https://www.hdinhd.org/

Genes (146):
- Zfyve26 (zinc finger, FYVE domain containing 26)
- Aasdh (aminoadipate-semialdehyde dehydrogenase)
- Tnpo2 (transportin 2 (importin 3, karyopherin beta 2b))
- Ift122 (intraflagellar transport 122)
- Pfas (phosphoribosylformylglycinamidine synthase (FGAR amidotransferase))
- Ddx19b (DEAD box helicase 19b)
- Tyk2 (tyrosine kinase 2)
- Ccdc167 (coiled-coil domain containing 167)
- Dennd6b (DENN domain containing 6B)
- Ints3 (integrator complex subunit 3)
- Zer1 (zyg-11 related, cell cycle regulator)
- Mapkbp1 (mitogen-activated protein kinase binding protein 1)
- Mapk8ip3 (mitogen-activated protein kinase 8 interacting protein 3)
- Golga2 (golgin A2)
- Lss (lanosterol synthase)
- Hnrnpul1 (heterogeneous nuclear ribonucleoprotein U-like 1)
- Apc2 (APC regulator of WNT signaling pathway 2)
- Nos1ap (nitric oxide synthase 1 (neuronal) adaptor protein)
- Smarca4 (SWI/SNF related, matrix associated, actin dependent regulator of chromatin, subfamily a, member 4)
- Atg16l2 (autophagy related 16 like 2)
- Katnip (katanin interacting protein)
- Gon4l (gon-4 like)
- Dnmt1 (DNA methyltransferase 1)
- Carmil3 (capping protein regulator and myosin 1 linker 3)
- Tenm2 (teneurin transmembrane protein 2)
- Mars1 (methionine-tRNA synthetase 1)
- Ssh3 (slingshot protein phosphatase 3)
- Pcnx3 (pecanex homolog 3)
- Jakmip3 (janus kinase and microtubule interacting protein 3)
- Cad (carbamoyl-phosphate synthetase 2, aspartate transcarbamylase, and dihydroorotase)
- Fasn (fatty acid synthase)
- Leng8 (leukocyte receptor cluster (LRC) member 8)
- Myo7a (myosin VIIA)
- Plxnb2 (plexin B2)
- Cacna2d2 (calcium channel, voltage-dependent, alpha 2/delta subunit 2)
- Tmem239 (transmembrane 239)
- Rnf123 (ring finger protein 123)
- Ift140 (intraflagellar transport 140)
- Kdm4a (lysine (K)-specific demethylase 4A)
- Clpb (ClpB caseinolytic peptidase B)
- Slc26a1 (solute carrier family 26 (sulfate transporter), member 1)
- Tsc2 (TSC complex subunit 2)
- Ptprs (protein tyrosine phosphatase receptor type S)
- Fbxl18 (F-box and leucine-rich repeat protein 18)
- Ncam1 (neural cell adhesion molecule 1)
- Tecpr2 (tectonin beta-propeller repeat containing 2)
- Spata32 (spermatogenesis associated 32)
- Mlxip (MLX interacting protein)
- Scrib (scribbled planar cell polarity)
- Ppip5k1 (diphosphoinositol pentakisphosphate kinase 1)
- Srrm2 (serine/arginine repetitive matrix 2)
- Pnpla6 (patatin-like phospholipase domain containing 6)
- Mical3 (microtubule associated monooxygenase, calponin and LIM domain containing 3)
- Baz2a (bromodomain adjacent to zinc finger domain, 2A)
- Ppp6r2 (protein phosphatase 6, regulatory subunit 2)
- Mfn2 (mitofusin 2)
- Med24 (mediator complex subunit 24)
- Gse1 (genetic suppressor element 1, coiled-coil protein)
- Cnot10 (CCR4-NOT transcription complex, subunit 10)
- Ipo13 (importin 13)
- Ints1 (integrator complex subunit 1)
- Celsr3 (cadherin, EGF LAG seven-pass G-type receptor 3)
- Dhx30 (DExH-box helicase 30)
- Stk11ip (serine/threonine kinase 11 interacting protein)
- Iqcc (IQ motif containing C)
- Col27a1 (collagen, type XXVII, alpha 1)
- Tarbp1 (TAR RNA binding protein 1)
- Phc1 (polyhomeotic 1)
- Vasn (vasorin)
- Megf8 (multiple EGF-like-domains 8)
- Ift172 (intraflagellar transport 172)
- Cul9 (cullin 9)
- Vps39 (VPS39 HOPS complex subunit)
- Agrn (agrin)
- Cep152 (centrosomal protein 152)
- Mau2 (MAU2 sister chromatid cohesion factor)
- Cacna1a (calcium channel, voltage-dependent, P/Q type, alpha 1A subunit)
- Nol6 (nucleolar protein family 6 (RNA-associated))
- Rpap1 (RNA polymerase II associated protein 1)
- Ptprf (protein tyrosine phosphatase receptor type F)
- Nav2 (neuron navigator 2)
- Neurl4 (neuralized E3 ubiquitin protein ligase 4)
- Ap3b2 (adaptor-related protein complex 3, beta 2 subunit)
- Kri1 (KRI1 homolog)
- Clstn1 (calsyntenin 1)
- Meg3 (maternally expressed 3)
- Rad54l2 (RAD54 like 2 (S. cerevisiae))
- Mbd1 (methyl-CpG binding domain protein 1)
- Dot1l (DOT1 like histone lysine methyltransferase)
- Mdc1 (mediator of DNA damage checkpoint 1)
- Las1l (LAS1-like (S. cerevisiae))
- Dhx38 (DEAH-box helicase 38)
- Sidt2 (SID1 transmembrane family, member 2)
- Acvr2b (activin receptor IIB)
- Cdc42bpb (CDC42 binding protein kinase beta)
- Dctn1 (dynactin 1)
- Numa1 (nuclear mitotic apparatus protein 1)
- Helq (helicase, POLQ-like)
- Tubgcp6 (tubulin, gamma complex component 6)
- Snhg11 (small nucleolar RNA host gene 11)
- Cep250 (centrosomal protein 250)
- Snrnp70 (small nuclear ribonucleoprotein 70 (U1))
- Ddx23 (DEAD box helicase 23)
- Gcn1 (GCN1 activator of EIF2AK4)
- Rrp12 (ribosomal RNA processing 12 homolog)
- Ddb1 (damage specific DNA binding protein 1)
- Tecpr1 (tectonin beta-propeller repeat containing 1)
- Zfyve27 (zinc finger, FYVE domain containing 27)
- Cacna1d (calcium channel, voltage-dependent, L type, alpha 1D subunit)
- Atp13a1 (ATPase type 13A1)
- Dchs1 (dachsous cadherin related 1)
- Otud3 (OTU domain containing 3)
- Zc3h4 (zinc finger CCCH-type containing 4)
- Uprt (uracil phosphoribosyltransferase)
- Ube2o (ubiquitin-conjugating enzyme E2O)
- Trpc2 (transient receptor potential cation channel, subfamily C, member 2)
- Szt2 (SZT2 subunit of KICSTOR complex)
- Cabin1 (calcineurin binding protein 1)
- Arid1b (AT-rich interaction domain 1B)
- Nisch (nischarin)
- Plcg1 (phospholipase C, gamma 1)
- Nup188 (nucleoporin 188)
- Tro (trophinin)
- Urb1 (URB1 ribosome biogenesis 1 homolog (S. cerevisiae))
- Ccdc22 (coiled-coil domain containing 22)
- Nfrkb (nuclear factor related to kappa B binding protein)
- Ranbp10 (RAN binding protein 10)
- Clstn3 (calsyntenin 3)
- Adamts10 (ADAM metallopeptidase with thrombospondin type 1 motif 10)
- Wipi2 (WD repeat domain, phosphoinositide interacting 2)
- L1cam (L1 cell adhesion molecule)
- Scaf4 (SR-related CTD-associated factor 4)
- Usp20 (ubiquitin specific peptidase 20)
- Rnf31 (ring finger protein 31)
- Pdcd11 (programmed cell death 11)
- Usp36 (ubiquitin specific peptidase 36)
- Pcnx2 (pecanex homolog 2)
- Ehmt1 (euchromatic histone methyltransferase 1)
- Pcnt (pericentrin (kendrin))
- Atg2a (autophagy related 2A)
- Vars2 (valyl-tRNA synthetase 2, mitochondrial)
- Unkl (unkempt family like zinc finger)
- Pram1 (PML-RAR alpha-regulated adaptor molecule 1)
- Arnt (aryl hydrocarbon receptor nuclear translocator)
- Hinfp (histone H4 transcription factor)
- Dennd4b (DENN domain containing 4B)
